AGA
Homo sapiens, CM4AI KOLF21J CRISPRi Gene Perturbation Atlas, Harmonizome

Up-regulated genes (263):
PRIM2, HEPACAM, GLOD5, TMEM52B, GABRB2, BMP3, QRFP, MICAL2, ERFE, NOTCH2NLR, LOC124906010, TIGD3, CCNT1, PPIP5K1, MEIOSIN, CPXM2, PLET1, IFI6, SPINK4, VWC2L, ZAR1L, GOLGA6B, MST1R, LRRIQ4, PCDHGB3,
TNFRSF9, NREP, DNAI2, SLC13A2, SPAG8, TMEM88, PTGER4, COQ8B, ALDH3B2, SRRD, PPY, INSIG1, MMP10, GJA3, TNRC6A, TCAF2, MRLN, OR10H5, NTSR1, KCNA7, PRB2, SPIDR, PCDHA13, TMEM229B, SLC25A31,
TALDO1, CFAP99, CHADL, TREML1, AMBP, CAPRIN2, VPS52, ACTL8, IRAG2, STAP1, VWA7, LBP, EPO, KASH5, PLIN1, ADAM20, CLDN14, P2RY13, PGBD4, PRSS3, CIMIP4, LOC124903372, C1QTNF9, OAT, GOLGA7B,
APOL2, ADAM29, PSTPIP1, CATSPERH, ANKRD61, USP15, COX19, LGR6, ATP2B3, SAT1, RAB36, PLEKHD1, RASSF10, DAND5, IQGAP1, ADRA1A, BEST1, ZNF831, PARVB, DES, KCNJ4, E2F7, CT55, ADRA1B, SLC14A2,
EPHX4, TAF1C, IL40, BIRC3, TGM3, H3-7, SMC3, CYTL1, HMGCLL1, PSPN, CPT2, SLC2A2, DNTT, SCAMP3, HAUS3, B3GNT8, FAM131C, MCM7, MVD, THPO, NOTCH4, CHRNA4, TMEM235, ACER1, CRB1,
PHF24, IL10RA, SLCO1A2, S100B, TEX101, GDF9, KPNA7, IFITM10, FIMP1, DOC2B, EIF3F, ZNF837, LPO, SMIM41, SETSIP, CYP21A2, CORT, SMPD3, ABCD4, TSLP, OVCH1, PAGE2B, DPYSL4, PVR, ANKRD2,
SUMO1, ERICH6B, YEATS4, PCDHB10, PITX3, SLC2A7, EPGN, CAMK2D, STING1, DNAJB13, ABCA8, CCR9, EPCIP, AVPR1A, COMMD1, EFEMP1, SLC49A3, ZNF365, SCAP, WNT9B, CIMIP3, RBP7, KLF4, GARIN1A, IL1B,
CLNK, SERPINA5, SHOC1, P2RY8, CYGB, MLC1, LCNL1, TAFA3, NHLRC1, UBL3, C6, FAT2, TDRD10, PCDHGA5, ENTPD2, TPH2, FICD, DPPA3, ANKRD53, HSD17B7, TSPAN1, CCNY, FOXD4, MR1, PIGW,
POU2AF1, SSC5D, PMEL, SPMIP3, RAB27B, RAB9B, KCNJ11, LMOD2, GLT6D1, SMYD3, UGP2, SAA1, BEAN1, GPRASP2, UBQLNL, F2RL3, ASCL2, PKD2L2, SEH1L, LHX6, PSKH2, PPP1R3G, VAPA, SYPL1, NPIPB15,
ZNF892, NKX6-2, PIH1D1, CLCA1, GALNTL5, ZNF253, EBI3, ABHD15, ERVW-1, LTC4S, BBS5, IGF2BP3, LBHD1, DPF1, ENPP2, FSD2, IPO4, HPX, CLEC4G, SLC7A4, GABRA4, PCDHGB4, PLA2G2A, IL17B, ATAD3B,
RTBDN, GJB3, MAP6D1, DNAJC16, F10, GRIN1, PSD4, GRAPL, SPEF2, CLDN2, COPE, DNAH12, FOXP4
